Organism: Homo sapiens
Source: Harmonizome dataset Tahoe Therapeutics Tahoe 100M Perturbation Atlas
Set type: drug perturbation
Association: gene-drug perturbation associations by differential expression of gene following drug perturbation
Measurement: gene expression by RNA-seq

Increased expression (100):
SCD RPL23 ACSS2 CEP250 GRB10 IGFBP5 ZMYND8 PCBP2 HSP90AB1 HSP90AA1 ZFP36L1 NCOA3 TMEM123 EEF2 MDM2 MCL1 MSI2 FTH1 ERBB2 ENO1 PGK1 DNAJB6 GNPDA1 PPP1R15A MUC6
RPS18 RPS3 DHFR SRCIN1 TPM3 FDPS NFKBIA HSPD1 PRRC2B MYH9 PTPRN2 CEMIP TNFAIP2 LDHA EFNA1 SLC22A23 CD46 FHIP1A ICAM1 GNAS PTMA KIF16B DGKD PFKP CD164
ZFP36 PPP1R9B FAM13A CCNY ELOVL5 MLPH ACSL3 CALR SREBF2 RPL3 RB1CC1 KRT8 PDK3 FADS2 CSDE1 ARHGAP26 TAC4 AGAP1 SQSTM1 HSD17B12 BRD4 DIP2C HSPA5 ARFGEF2 UAP1
ECE1 CNOT12 PCGF2 DSCAM MYL6 SHANK2 PRRC2A CTNND1 RREB1 TBL1XR1 MACF1 FASN BIRC3 FNDC3B MVD ZHX2 S100A14 SLC12A7 EIF4G2 CLIC4 ANXA2 LRRC59 FOXO3 ZBTB10 NPM1

Decreased expression (100):
GAPDH, ITGA2, CLTC, CDK12, MT2A, SMYD3, ACTG1, PHLDB2, ASPH, S100A9, ITCH, EXT1, YWHAB, SLC38A1, NRIP1, RPS6KA3, FNDC3A, S100A8, ARID5B, LUC7L3, TXNRD1, JMJD1C, DOCK5, STAU1, PLCB1,
TRPS1, NIPBL, FBXL20, NTN4, SERPINB4, RAB22A, NCOA7, TSC22D2, ADARB1, PRRC2C, FNBP1, TC2N, ZSWIM6, VAPB, CDH15, AHR, RPL19, THSD4, SLFN5, ELL2, PDLIM5, RIMS2, MYO1D, TMSB4X, ARHGAP29,
ASCC3, MYO1B, PTPRK, GLCCI1, AREG, ZNF217, CLIP1, STK17A, ANKRD36C, RGS6, CD55, CCNI, ADGRG6, TPT1, PSMB3, ANKRD12, SERPINB3, PATJ, ATP2B1, UBR5, NABP1, MIPOL1, PIK3R3, MED13, UBE2V1,
KTN1, VMP1, TAX1BP1, DYNLRB1, VAV3, EGFR, GRHL2, TRIM37, LMO7, STAT1, NUCKS1, NRP1, TMC5, MAPK8, BPTF, BCAS3, PTK2, MAP7, LIMCH1, CAB39, CREB5, EIF3H, LAMA4, SNX6, PFDN4

Gene list: Dapagliflozin ((2S)-1,2-propanediol, hydrate)_BT-474
Dapagliflozin ((2S)-1,2-propanediol, hydrate) perturbation in BT-474 cell line (Tahoe Therapeutics)
